Organism: Homo sapiens
Source: Harmonizome dataset Tahoe Therapeutics Tahoe 100M Perturbation Atlas
Set type: drug perturbation
Association: gene-drug perturbation associations by differential expression of gene following drug perturbation
Measurement: gene expression by RNA-seq

Increased expression (100):
PABPC1, PTMA, FN1, HSP90AB1, HNRNPA2B1, CALR, HNRNPA1, MYH9, HSP90AA1, APLP2, EEF2, DSPP, CANX, FBXO32, ENO1, LYN, FAM13A, HMGB2, CD47, ELF3, PCBP2, KMT2E, HNRNPU, TOP2A, LPP,
EEF1A1, RNF213, ADAR, RPL8, TPM3, HNRNPH1, NPM1, B2M, ALCAM, NUCKS1, TPT1, RPS8, MYOF, FTH1, LDHA, TSC22D2, HERC5, PARP14, RPS3, ADAM9, ZNF292, P4HA1, TFG, TXNIP, MYL6,
RPS12, CD9, SQSTM1, SCD, S100A6, DNAJC5, FXR1, EEF1G, EIF2AK2, YBX1, RPS29, SSBP2, LRRFIP2, ARRDC3, NAMPT, RBPJ, RPLP2, CD109, EPS8, IFI6, RPS6, HDGF, IFI27, NFKBIA, YBX3,
ISG15, DDX60, ERO1A, VEGFA, RPL12, PGK1, EIF4G2, ANXA2, DSCAM, HELZ, FHIT, RPL5, RPS13, YTHDC1, STAT1, DYRK1A, CSDE1, SOD2, TBL1XR1, RPS19, TNIP1, GOLGA4, KRT18, CENPF, STEAP4

Decreased expression (100):
ITGA2 HSPA5 ELL2 SAMD4A LAMB3 MBOAT2 ACTG1 FAM3C GRB10 TOP1 DCBLD2 LMO7 ERRFI1 CDCP1 EFNA5 SMURF1 DTNA DUSP6 CCND1 IGFBP3 TMSB10 SMAD3 SH3KBP1 SDC4 BLZF1
MCTP2 PTPN12 FAM107B ANTXR2 MAP3K9 ASPH EGR1 SEMA3A ABTB2 CD55 IGF2BP2 UBA6 TMEM165 RALGPS2 LAMC2 GBE1 ARHGAP5 ABL2 KLF7 SPRED2 AGO2 PPARD BASP1 FOSL1 ETV5
VGLL3 AKAP13 RICTOR OSBPL3 AFF4 LOC112694756 INPP4B UPP1 CAB39 HMGA1 SMURF2 ARF1 BZW1 SACK1A MAP2K1 HPCAL1 RCOR1 PHLDA1 NRP1 LOXL2 ATP13A3 NF1 KLF12 TUBB4B ATP11B
BCAR3 PAG1 ATXN1 TGFA ZFAND6 BTG1 ADAM19 TP53BP2 RABGEF1 MYO1E FBXL2 RASA2 ZFAND3 CXCL8 LHFPL2 KANSL1 NIBAN2 EGFR C3orf52 FOXO3 JMJD1C SPRY4 RAB7A PTK2B TXNRD1

Set: Trametinib (DMSO_NCI-H2347
Trametinib (DMSO perturbation in NCI-H2347 cell line (Tahoe Therapeutics)
